Organism: Homo sapiens
Source: Enrichr library LINCS L1000 Chem Pert
Set type: genes differentially expressed after treatment with a drug or compound
Resource: https://clue.io/

Up-regulated or higher (132):
NSUN6 ATP2B1 CEP72 GTF2H2B TAF1A SYK CCND2 GOLGA1 NOX5 RAP1GAP CA14 POU5F1P4 PSIP1 ACSF2 AK2 C11orf71 DMWD EN1 ATP1A1 JPT2 BAHCC1 CCDC59 CD6 GZMA GGA2
APOE NOTCH1 SGF29 EPOR CARMIL1 ARIH1 CNPY2 NRP1 ARHGAP33 ARID5B PKP3 CPEB3 ARHGAP28 CHMP1B ATP6V0E1 HAX1 CALM1 NOS3 TBXA2R TRAPPC3 ESR1 HOMER2 HNRNPH3 FOXF1 METTL16
TCP10L3 ARHGAP35 PWP1 HIPK3 PHKB GRM5 HOXA1 NUSAP1 TSKU PAGR1 ARMC1 BCL6 AP2S1 ALDH3A1 HBB PRCP DPYSL3 ARHGAP19 CAV2 CNTNAP2 NPTN DSG2 DCAF11 BLTP1 KIR3DL1
FZD3 CEP104 RNGTT EDA BRS3 ATF1 ATXN10 CDH6 BATF GPR107 SEC61B NOX4 CPLX2 CENPS SLC14A2 TMEM106C GLO1 CETN1 SMYD3 UBQLN2 C1QB ECPAS EMC7 AGO2 RRAGA
AURKA UBE2C IL13RA1 CERS4 CLDN7 ZNF148 CAPN10 ATP11A ATP5F1D NPAS1 CACNG5 ABHD2 PPIL2 AMDHD2 BCR CACNG4 PRKAG2 ARHGEF6 CLDN15 ODAD2 RAD50 COL1A1 CYP51A1 ARL8B C6orf62
NALF2 NPR2 BMP10 RBMS1 HNF4G DPM2 ITGA2B

Down-regulated or lower (66):
- ADAM23 (ADAM metallopeptidase domain 23)
- ALDOA (aldolase, fructose-bisphosphate A)
- AMACR (alpha-methylacyl-CoA racemase)
- ANKRD12 (ankyrin repeat domain 12)
- APRT (adenine phosphoribosyltransferase)
- ARL3 (ARF like GTPase 3)
- ASPN (asporin)
- ATXN7L1 (ataxin 7 like 1)
- AURKA (aurora kinase A)
- BHLHE40 (basic helix-loop-helix family member e40)
- BNC2 (basonuclin zinc finger protein 2)
- BNIP3L (BCL2 interacting protein 3 like)
- BTBD7 (BTB domain containing 7)
- CACNB2 (calcium voltage-gated channel auxiliary subunit beta 2)
- CAPNS1 (calpain small subunit 1)
- CAT (catalase)
- CCN2 (cellular communication network factor 2)
- CD24 (CD24 molecule)
- CD81 (CD81 molecule)
- CD84 (CD84 molecule)
- CENPC (centromere protein C)
- CLEC1B (C-type lectin domain family 1 member B)
- CLN3 (CLN3 lysosomal/endosomal transmembrane protein, battenin)
- CNMD (chondromodulin)
- CRB1 (crumbs cell polarity complex component 1)
- CRISP3 (cysteine rich secretory protein 3)
- CTSE (cathepsin E)
- DALRD3 (DALR anticodon binding domain containing 3)
- DDIT4 (DNA damage inducible transcript 4)
- DICER1 (dicer 1, ribonuclease III)
- DOCK6 (dedicator of cytokinesis 6)
- EGFR (epidermal growth factor receptor)
- EML3 (EMAP like 3)
- EPHB1 (EPH receptor B1)
- EVA1B (eva-1 homolog B)
- FBXO38 (F-box protein 38)
- FKBPL (FKBP prolyl isomerase like)
- GRID2 (glutamate ionotropic receptor delta type subunit 2)
- HAND2 (heart and neural crest derivatives expressed 2)
- HDLBP (high density lipoprotein binding protein)
- HFE (homeostatic iron regulator)
- HSD17B12 (hydroxysteroid 17-beta dehydrogenase 12)
- HSPH1 (heat shock protein family H (Hsp110) member 1)
- IGFBP6 (insulin like growth factor binding protein 6)
- IL6 (interleukin 6)
- KDR (kinase insert domain receptor)
- KPNB1 (karyopherin subunit beta 1)
- LHX1 (LIM homeobox 1)
- LYRM1 (LYR motif containing 1)
- MAPKAPK2 (MAPK activated protein kinase 2)
- MELK (maternal embryonic leucine zipper kinase)
- METTL4 (methyltransferase 4, N6-adenosine)
- NOC2L (NOC2 like nucleolar associated transcriptional repressor)
- NPEPL1 (aminopeptidase like 1)
- NPRL2 (NPR2 like, GATOR1 complex subunit)
- PHGDH (phosphoglycerate dehydrogenase)
- PLS1 (plastin 1)
- RFC2 (replication factor C subunit 2)
- RPL39L (ribosomal protein L39 like)
- RUVBL1 (RuvB like AAA ATPase 1)
- SIRAL2 (SIR2 antiphage like 2)
- SLC75A1 (solute carrier family 75 member 1)
- STAT5B (signal transducer and activator of transcription 5B)
- ZNF10 (zinc finger protein 10)
- ZNF365 (zinc finger protein 365)
- ZNF586 (zinc finger protein 586)

Gene set: CPC004 PC3 6H-digitoxin-10.0
